Organism: Homo sapiens
Source: Harmonizome dataset LINCS L1000 CMAP CRISPR Knockout Consensus Signatures
Set type: gene perturbation
Association: gene-gene associations by differential expression of gene A following perturbation of gene B
Measurement: gene expression by L1000 assay

Increased expression (250):
TM4SF1, PROM1, KRT19, KYNU, LYZ, HSPA1A, FABP4, TGFBI, S100A8, CYP1B1, CXCL8, TSPAN13, SRPX, QPCT, CRYAB, MAP7, FGG, S100P, NNMT, POLR2D, ELN, ADH1B, KRT7, SYNM, TFPI,
DLK1, SIK1, KRT81, CFD, AMIGO2, CD36, CHRDL1, DNAJC12, GNG11, LEPR, ADGRG6, F3, F5, IGFBP4, CASP10, SFRP4, SLC5A6, C1S, FHL1, FGB, MYBPC1, AKR1B10, CCNB1, TIMP4, CSTA,
IGFBP1, GPX3, ZSCAN18, PTPN13, TM4SF4, NRCAM, BICC1, AKR1C1, PDLIM3, COL11A1, DSP, KRT15, BUD23, HERC5, ID4, BHLHE41, HSPA6, PRKD3, MX1, CD69, SLC16A4, PLIN2, LIMCH1, SRGN, SOX9,
SCAF4, ATF3, PPP1R3C, TFF2, LMCD1, SSPN, SCRG1, AEBP1, CSGALNACT1, CEACAM6, NR0B1, AHSG, SERPINE2, GALNT3, MCUB, CRISP3, PLAAT1, EPCAM, ETFB, VCAM1, MMP7, AKR1C2, FGFR3, CILP, THBS2,
LCK, MARCKSL1, MLF1, PDGFRL, PERP, SERPINB5, IKZF1, SKAP2, G0S2, AKR1C3, PDE4DIP, NPAS2, MUC5AC, ANXA10, ZMYM2, GOLGA8A, SLC1A1, OPN3, CXCL12, TIMP3, DCN, LBH, CXCL5, COL10A1, PLAAT3,
PSCA, GCNT3, PDLIM5, LGMN, MAPKAPK5, TM4SF20, ALDH2, ACTA1, SLN, AZGP1, HSPB7, COL4A3, S100A9, POR, ZNF544, VAMP8, ASXL2, P2RX5, GALNT1, IFI44L, TXNDC9, COL14A1, CHI3L2, SAT1, CYP24A1,
PON3, PTP4A2, LGALS13, PDGFRA, APOA2, SELL, KLHL41, ABCC2, ANGPT1, MYH2, CKM, HS3ST1, ECM2, COMP, LPIN1, BGN, ALDH3A1, ADA, NFATC3, KLF2, LHFPL6, GABRP, DDX42, NSUN5, LCN2,
MYL2, APOB, ADIPOQ, CLEC3B, VNN1, AGT, OAS1, THBS4, YPEL5, FCER1A, HOPX, DPT, MFAP5, TFF1, MORC4, CA3, IL11RA, PXDC1, C1GALT1, WT1, EHHADH, CBFA2T3, FABP5, YME1L1, CD83,
LCP1, SORBS2, WASHC3, ME1, SDC3, APOD, APOH, HERC6, USP36, PAX5, TRIM16, MDFIC, S100A10, SLCO1B3, EFHD1, NRXN2, ACOT9, PON2, SMPX, ODC1, ZNF329, NOTCH2NLA, GSAP, MYOT, GYG2,
CYBA, RGS16, ASPH, DPYSL2, NAMPT, EPHA2, EN1, GDPD5, C7, DYNLL1, AQP1, ZNF83, LPAR6, SERPIND1, TSLIG3A, PDCD4, CUTC, PPP1R1A, TNFAIP8, KLF5, TGFBR3, MAGEA12, FABP7, TTN, ICAM2

Decreased expression (247):
CA2, PAK1, SNAP25, CHP1, ENPP2, RNF167, CD9, SYT1, CCP110, BSG, RAD23B, GDE1, XPO7, WFDC2, GANAB, RELB, OXA1L, CA12, PRR7, COL4A5, GAB2, CLDND1, PRDX2, CLNS1A, KCNJ2,
TMEM259, MME, HOXB6, STXBP6, HSD11B2, MEX3D, SERPINI1, PRPF4, NREP, SH3GLB2, DCTN4, UBXN7, PCNA, TAGLN2, GJA1, VSNL1, AOC1, PCLAF, ACTB, SPINK5, CPOX, DAZAP2, GATM, RPS6KA5, EIF2S3,
NEAT1, RBM23, RCAN2, FBP1, PLPP2, CNTN1, SIAH2, SHC1, PSAT1, HOXB2, SSR3, UGT2B17, SLC26A2, STMN2, SLC26A3, MKNK1, SLC16A1, ZNF589, NVL, PODXL, PCK2, TLK2, CHST2, EXOC5, CD177,
MDM2, CTSV, MAX, BEX1, NARS2, MECOM, DACH1, HACD3, PRNP, C14orf132, PRKAR2B, EMX2, SLC35A3, HLX, GRIA2, ABHD17B, PPME1, HNRNPL, CPM, CANX, HOXB5, ITPR1, ALAD, CFTR, SGCB,
PIP5K1A, THY1, H1-0, CNTNAP2, SERPINA1, IGFBP2, RAB5C, LRRC8D, PIGR, TXN, ZIC1, F12, PTGER3, GLUL, CALML4, EPS8, TRIP6, NRGN, ALG8, PLD3, ADCY1, NEFM, ADAM15, SRSF1, ATXN1,
MKNK2, CNN3, TIMM9, PKM, MPDU1, SECISBP2L, EDN3, SLC31A2, HLA-DPA1, SH3BGRL, TMEM230, EHF, SLC3A1, ENSA, HLA-DRA, HOXB7, P2RX4, UQCRC2, LRIG1, AQP8, SNAPC3, BCL2L2, PPP5C, GRK2, ANKFY1,
FRS2, DPYD, NRN1, CDHR1, MYB, ALOX15B, LMNB1, SH3GL3, MFAP1, PRMT1, FAM120A, PTPRO, ECI2, PER3, FBXW7, EPPK1, ELAPOR1, PRRG4, SCARB2, FLT1, ANK3, SLC39A6, ADORA2B, CCL17, YWHAH,
H2AC25, PRPF19, MICALL1, ECPAS, NPTN, DBT, SPTSSA, EIF5A, IMPDH2, CDS1, ANPEP, STXBP2, GTF2I, UVRAG, FNTB, FEM1B, ACOT7, IDH3A, RPS6KA2, GMPR2, TPBG, TAF9B, IVNS1ABP, CASP2, GLTP,
PEA15, CDC42EP3, RGS5, TUBGCP4, SCNN1A, CDSN, MAP3K2, DLST, PDAP1, RPS4Y1, PRAME, BASP1, GNA13, TOMM22, FABP1, ZMIZ1, ARRB2, CHP2, IRF1, OGDHL, PLXNA2, ROGDI, CHSY1, ATAD2, NDP,
AK5, FXYD3, SEPHS2, PBX3, ASF1B, ATG5, KLK7, CDK5, DCPH1, EPB41L3, YIPF5, TMED9, MPZL2, TMEM45A, BCL6, RALGDS, IFITM3, SLC7A8, MAOB, FKBP5, GPI, PTAFR

Gene list: ASRGL1
asparaginase like 1.  (NCBI Entrez Gene Database, 80150)
Link: https://ncbi.nlm.nih.gov/gene/80150
